# CRCGN012_HEPG2_24H:I01

Organism: Homo sapiens
Source: Harmonizome dataset Carcinogenome Chemical Perturbation Carcinogenicity Signatures
Set type: small molecule perturbation
Association: gene-small molecule perturbation associations by differential expression of gene following small molecule perturbation
Measurement: gene expression by L1000 assay

penicillin-v-potassium 20.59 um perturbation at 24 h in HEPG2 (Carcinogenome)

Increased expression (21):
- CSK (C-terminal Src kinase)
- CARMIL1 (capping protein regulator and myosin 1 linker 1)
- ABCC5 (ATP binding cassette subfamily C member 5)
- MLLT11 (MLLT11 transcription factor 7 cofactor)
- ZNF589 (zinc finger protein 589)
- PRR15L (proline rich 15 like)
- DYNLT3 (dynein light chain Tctex-type 3)
- ADRB2 (adrenoceptor beta 2)
- P4HTM (prolyl 4-hydroxylase, transmembrane)
- NFATC4 (nuclear factor of activated T cells 4)
- CLPX (caseinolytic mitochondrial matrix peptidase chaperone subunit X)
- NUDT9 (nudix hydrolase 9)
- CHN1 (chimerin 1)
- EPHB2 (EPH receptor B2)
- JADE2 (jade family PHD finger 2)
- ZFP36 (ZFP36 zinc finger CCCH-type)
- TLR4 (toll like receptor 4)
- CPSF7 (cleavage and polyadenylation specific factor 7)
- SLC15A3 (solute carrier family 15 member 3)
- ALPL (alkaline phosphatase, biomineralization associated)
- GRIP2 (glutamate receptor interacting protein 2)

Decreased expression (23):
DHRS7, DERA, EGF, COG7, ITGB1BP1, CDC20, FASTKD5, DNAJB6, PCNA, ZMIZ1, GNAS, DUSP11, GNA11, ID2, NVL, USP36, FIS1, CLN8, CCP110, RRP12, MPV17L-BMERB1, KLHL27, RBM6
